Experiment: NCOA1 KO HUMAN GSE28645 CREEDSID GENE 1244 UP
Species: Homo sapiens
Database: ChEA3 benchmark signatures
Content: genes that go up after a single transcription factor is knocked out, knocked down or overexpressed (GEO study)

Genes (407):
ABCD1, ACCS, ACE2, ACY3, ADCY6, ADGRE1, ADGRF4, AFM, AIM2, AK8, AKR1B10, ALDH1A1, AMPH, ANGPTL6, ANKRD45, ANKS1A, ANO3, ANXA2R, APOL1, APOL2, APOL3, APOL6, ARL14, ASB5, ASPRV1,
ATP6V1C2, ATXN2L, B2M, B4GALT5, BATF, BATF2, BCAS1, BCO1, BIRC3, BOC, BTK, BTN3A1, BTN3A2, BTN3A3, C2CD2, C2CD4A, C3, CA11, CACNB2, CALCOCO1, CAPG, CAPN8, CASP4, CAV1, CCDC68,
CCK, CCL17, CCL22, CCL5, CCN3, CCND2, CCNT1, CCSER1, CD274, CD38, CD74, CDC42EP3, CDK18, CDK20, CEACAM1, CEACAM5, CEACAM6, CFB, CH25H, CHEK2, CHST9, CIC, CILP, CLCF1, CLDN1,
CPNE5, CR2, CREBRF, CRIP1, CSAG3, CTSO, CTSS, CX3CL1, CXCL1, CXCL10, CXCL11, CXCL17, CXCL3, CXCL8, CXCR4, CXXC4, CYP4F11, DACT1, DAPP1, DDX60L, DHRS3, DHX58, DIO1, DLX3, DMAP1,
DNER, EBF4, EGR3, EGR4, EPAS1, EPB41L4A-DT, EPSTI1, ERAP1, ERAP2, ERV3-2, EVPL, FAM110C, FAM162A, FAR2P2, FBLN7, FGB, FKBP11, FLT3LG, FLVCR2, FOXC1, FRMD3, FZD4, GABARAPL1, GBP1, GBP1P1,
GBP2, GBP3, GBP4, GBP5, GDF15, GDPD3, GEM, GIMAP2, GLRX, GMPR, GNS, GPBAR1, GPR146, GRB10, GZMA, H2AC19, HCAR3, HCG26, HCP5, HERC5, HIP1R, HLA-A, HLA-B, HLA-C, HLA-DMA,
HLA-DMB, HLA-DPA1, HLA-DQA1, HLA-DRA, HLA-DRB3, HLA-E, HLA-F, HLA-G, HLA-J, HMOX1, HOXB3, HOXB9, HOXC9, HOXD10, HOXD11, HOXD8, HTN3, IDO1, IFI27, IFI30, IFI35, IFI44, IFI44L, IFIH1, IFIT1,
IFIT2, IFIT3, IFITM1, IFNA1, IFNA10, IFNA13, IFNA14, IFNA16, IFNA17, IFNA2, IFNA21, IFNA4, IFNA7, IFNB1, IFNE, IFNL1, IFNL2, IFNL3, IGFBP6, IGFL1, IGSF10, IL15, IL18, IL18R1, IL6,
IL7R, IQUB, IRF1, IRS2, ISG15, ISG20, ITGA5, ITLN1, JAG1, JAK2, JAKMIP3, JAZF1, KLF4, KLHDC7B, KLHL3, KLK10, KMO, KRT17, KRT6B, KTI12, LAMP3, LGALS3BP, LIF, LINC00173, LINC00525,
LINC00963, LRRC75A, LY6E, LY6G6C, MAFF, MAP2, MAP2K4, MAP3K8, MDGA1, MDK, MED12L, MEF2C, MICAL1, MOB3C, MST1R, MUC19, MVP, MX1, MX2, MXD1, NCF2, NEURL3, NFE2L3, NFKBIA, NFKBIZ,
NIM1K, NLRC5, NMRAL2P, NTN4, NUPR1, NXF2, OAS1, OASL, OPTN, OR2B6, ORAI2, OTUD1, P3H2, PAK3, PAQR6, PARP14, PARP3, PARP9, PATL2, PID1, PIK3AP1, PIK3R1, PINLYP, PIP, PLA2G4A,
PLA2G4C, PLAAT2, PLAAT4, PLAUR, PLCG2, PLEKHA4, PLEKHA7, PLEKHG1, PLEKHG6, PLXNA2, PMAIP1, PODXL, PPP1R15A, PPP1R36, PRICKLE1, PROCR, PRSS23, PSMB10, PSMB8, PSMB8-AS1, PSMB9, PXK, RAD9A, RAG1, RASGRP3,
RASSF2, RBMS2, REL, RETNLB, RFPL1, RFPL3, RGS2, RHCG, RHEBL1, RIGI, RIPOR2, RND1, RNF213, RNF43, RPS6KC1, RRN3P3, RSAD2, RTL9, RTP4, RXRG, S100A7, S100P, SAMD9, SAMD9L, SAMHD1,
SAR1A, SCN3A, SECTM1, SELL, SERPING1, SLAMF7, SLC12A6, SLC15A3, SLC28A3, SLC2A13, SLC71A1, SLPI, SMIM31, SMIM5, SNORA28, SP6, SPATA6L, SPATS2L, SPRR1A, SPRR1B, SQOR, SRD5A3-AS1, ST6GAL1, ST6GALNAC2, STIM2,
STN1, SVOPL, SYNM, TAAR3P, TAP1, TAP2, TAPBPL, TCF7L1, TCL6, TENM4, TENT5A, TFPI2, TGFA, TGM1, TLR3, TMEM140, TMEM171, TMEM200A, TMEM219, TNF, TNFAIP3, TNFSF10, TNFSF15, TRANK1, TRAT1,
TRIM21, TRIM22, TRIM38, TSHZ3, TSPAN8, TTLL6, TYSND1, UBA7, UBD, UBE3B, UCA1, USP30-AS1, VANGL2, WARS1, WASH2P, WFDC21P, WNT5A, XAF1, YPEL3, ZBP1, ZC3H12A, ZC3HAV1, ZFYVE26, ZMYND15, ZNF165,
ZNF256, ZNF419, ZNF579, ZNF618, ZNF804A, ZNF805, ZNFX1
